# CPC012 SKB 24H-trichostatin a-10.0

Organism: Homo sapiens
Source: Enrichr library LINCS L1000 Chem Pert
Set type: genes differentially expressed after treatment with a drug or compound
Resource: https://clue.io/

Up-regulated or higher (51):
- NAXD (NAD(P)HX dehydratase)
- PTK2 (protein tyrosine kinase 2)
- SLC35B1 (solute carrier family 35 member B1)
- ALG8 (ALG8 alpha-1,3-glucosyltransferase)
- C6orf62 (chromosome 6 open reading frame 62)
- TMEM97 (transmembrane protein 97)
- CCL18 (C-C motif chemokine ligand 18)
- PNP (purine nucleoside phosphorylase)
- PTK2B (protein tyrosine kinase 2 beta)
- ZNF91 (zinc finger protein 91)
- HSPH1 (heat shock protein family H (Hsp110) member 1)
- APAF1 (apoptotic peptidase activating factor 1)
- ECEL1 (endothelin converting enzyme like 1)
- TOR1A (torsin family 1 member A)
- IGHM (immunoglobulin heavy constant mu)
- TAF1A (TATA-box binding protein associated factor, RNA polymerase I subunit A)
- CTNNA1 (catenin alpha 1)
- CDK10 (cyclin dependent kinase 10)
- ZNF83 (zinc finger protein 83)
- MELK (maternal embryonic leucine zipper kinase)
- SLC14A2 (solute carrier family 14 member 2)
- CDC14B (cell division cycle 14B)
- CARMIL1 (capping protein regulator and myosin 1 linker 1)
- ARNT (aryl hydrocarbon receptor nuclear translocator)
- BABAM2 (BRISC and BRCA1 A complex member 2)
- KRT31 (keratin 31)
- ARL4C (ARF like GTPase 4C)
- DAG1 (dystroglycan 1)
- EGF (epidermal growth factor)
- BCAR3 (BCAR3 adaptor protein, NSP family member)
- ENPP1 (ectonucleotide pyrophosphatase/phosphodiesterase 1)
- AKAP10 (A-kinase anchoring protein 10)
- PIK3R3 (phosphoinositide-3-kinase regulatory subunit 3)
- CDC25A (cell division cycle 25A)
- EPS8L1 (EPS8 signaling adaptor L1)
- TEDC2 (tubulin epsilon and delta complex 2)
- ZNF862 (zinc finger protein 862)
- ADRA1A (adrenoceptor alpha 1A)
- PAICS (phosphoribosylaminoimidazole carboxylase and phosphoribosylaminoimidazolesuccinocarboxamide synthase)
- IQGAP1 (IQ motif containing GTPase activating protein 1)
- GAPDH (glyceraldehyde-3-phosphate dehydrogenase)
- NOTCH1 (notch receptor 1)
- CCND2 (cyclin D2)
- CNOT4 (CCR4-NOT transcription complex subunit 4)
- KIT (KIT proto-oncogene, receptor tyrosine kinase)
- C1QB (complement C1q B chain)
- IL16 (interleukin 16)
- ITGA2B (integrin subunit alpha 2b)
- C1QA (complement C1q A chain)
- CALM1 (calmodulin 1)
- ERBB2 (erb-b2 receptor tyrosine kinase 2)

Down-regulated or lower (85):
BLK GLP2R ISG20 ASAP2 CRB1 ILK CASP6 NUP133 AKT3 ALX3 CYSLTR2 IFNA14 HAX1 CD24 AGAP2 ZNF132 PLXNA1 ZRSR2 NCKAP1 TRMT5 CDC27 BMP3 LPCAT4 NPAS2 ANK2
CCZ1 NOSIP COX7C LINC01565 HSD17B11 TOP2A TCF12 MEAK7 BCR PTGDR ID4 DNAJC6 DENR RAB11FIP2 MAGOHB RFC2 BCKDK HBB CA4 BCL10 PRB1 CDC14A ADSL PPAN NRF1
PTGER3 SH3BP5 ALOX5AP ZNRF4 EIF3M HDAC6 RADX IL1A CAPRIN1 IL22RA1 GAPDH IKBKE CASKIN2 CDH6 ASAP3 NTRK2 CASP10 GNAT1 ATP6V1C1 FRMPD4 ZPBP IQGAP1 MFNG HTRA1 MVB12B
PIN1 ARMC9 ATP8A1 TAF6 GABBR2 BHLHE40 JPT2 CD207 PLK1 DNAJC12
